# CPC013 MCF7 6H-BRD-K68191783-10.0

Organism: Homo sapiens
Source: Enrichr library LINCS L1000 Chem Pert
Set type: genes differentially expressed after treatment with a drug or compound
Resource: https://clue.io/

Up-regulated or higher (24):
- AFP (alpha fetoprotein)
- ANGEL2 (angel homolog 2)
- ATP2C1 (ATPase secretory pathway Ca2+ transporting 1)
- CAPG (capping actin protein, gelsolin like)
- CCL5 (C-C motif chemokine ligand 5)
- CLOCK (clock circadian regulator)
- CRK (CRK proto-oncogene, adaptor protein)
- CRLF1 (cytokine receptor like factor 1)
- CTTN (cortactin)
- CYP2A7P1 (cytochrome P450 family 2 subfamily A member 7 pseudogene 1)
- ENDOU (endonuclease, poly(U) specific)
- ETV2 (ETS variant transcription factor 2)
- H2BC8 (H2B clustered histone 8)
- HIPK2 (homeodomain interacting protein kinase 2)
- KCNK5 (potassium two pore domain channel subfamily K member 5)
- L1CAM (L1 cell adhesion molecule)
- LMX1B (LIM homeobox transcription factor 1 beta)
- PRR14 (proline rich 14)
- PVR (PVR cell adhesion molecule)
- SMNDC1 (survival motor neuron domain containing 1)
- TM9SF1 (transmembrane 9 superfamily member 1)
- UGCG (UDP-glucose ceramide glucosyltransferase)
- ZKSCAN4 (zinc finger with KRAB and SCAN domains 4)
- ZNF132 (zinc finger protein 132)

Down-regulated or lower (18):
MELK HNRNPL CEP85 URI1 CAT LPGAT1 IDH2 ERG BDH2 YRDC CACNA1I HSPH1 BCAT1 IGHM ADGRB1 LMO4 GORASP2 BAHD1
